Organism: Homo sapiens
Source: Harmonizome dataset LINCS L1000 CMAP Chemical Perturbation Consensus Signatures
Set type: small molecule perturbation
Association: gene-small molecule associations by differential expression of gene following small molecule perturbation
Measurement: gene expression by L1000 assay

Increased expression (212):
GLOD4, ACTR3, LBH, TMEM248, ARCN1, RYK, CYP2E1, COL6A3, MMADHC, SERPINE2, HERC2P3, UBE2G1, CYP2C9, CHMP3, ITGB1, CGGBP1, ACAN, NMU, PDGFC, ARNT2, HPX, FCMR, VEGFC, HTRA1, COX8A,
CMPK1, TVP23B, CYP2C8, CISD1, ANKRD12, LEPR, TSPO, HMGB2, DLX5, ACTR2, TBC1D1, DIO1, RDH16, YWHAZ, COLEC10, CRMP1, MED20, POTEKP, DLEU1, ATXN10, CCNI, C9, CYP1A2, EIF3I, RBM4B,
RAB6A, GRHPR, C8A, KCNMA1, PSMB1, ENG, P4HA1, RBFOX2, EXT1, ITCH, HNMT, PICALM, H2BC21, NUDT3, PSMB6, TSN, SRF, RBM4, PLEK2, DLG3, YBX1, CALU, DLG2, OPCML, GTF2H5,
THY1, RAP1A, PDE2A, ACTA2, DSP, GRIK2, UBE2C, ODC1, LGI2, NAPG, CD4, GADD45A, GSTM3, ART1, STEAP3, PON1, TOR1AIP1, TMSB10, IMPACT, PLPPR1, KCNMB1, KRTAP1-1, ACTC1, NAA50, MAP2K3,
NDUFV2, KDELR2, STK32B, PIGK, ERMP1, LINC01278, UBE2D3, CSNK2B, NDRG2, H2BC5, PRKCB, HBB, ADAMTS2, PTP4A1, DHPS, FYN, RIDA, SLC20A2, CTLA4, SERPINA7, NBR1, PCDH7, MTREX, PIK3C2G, BGN,
MAF, GPD2, ANXA10, SEC24B, CAPZA2, CCL23, EYA1, PPP2CB, MRPS10, ACKR5, ADIPOR1, HLA-F-AS1, RAB1B, PEX13, MBL2, CDH13, MARCKSL1, FZD7, PAX9, SIM2, CNIH1, PGK1, MLF1, COPS3, MAPK1,
CYRIB, KRT23, SLC25A15, PSMB2, ZPR1, INHBA, BID, RNASE6, CLDN7, DNAL4, GCNT2, PPAT, BZW1, STYXL1, IGFBP1, GLRB, QRSL1, ADD2, EFHD1, RNF141, PDHB, ALDH8A1, CYP3A4, HIPK3, KLRG1,
CYBRD1, MAT1A, B4GALT1, ENAH, TPST2, COL4A1, BTBD8, AFF3, IVNS1ABP, RUSC2, ITGA10, ARPC5, SMARCA1, COX7A1, AIP, RPS6KA6, HS3ST1, CDH11, HNRNPC, ASB8, AK5, RGS4, GPM6A, KRT34, ASGR2,
TAF12, CTSB, BAAT, POLR1C, APLP2, WNT16, PPIH, SSBP3, DYNLT1, GABRP, PPFIA4, ADARB1

Decreased expression (224):
HELLS, MTR, DENND3, CERS4, TTC23, IKBKG, HAUS7, C10orf95, ZSCAN2, KXD1, TUBBP5, SAP30BP, FAM174C, CAPN11, HTR3A, NUDT18, GPR157, PIK3C2B, CHRNA10, FLT4, EBI3, DCUN1D2, POU2F1, SHCBP1, PGBD5,
IL22, MPHOSPH9, PCBD1, AEN, RAB20, POLH, GINS3, BNC2, GAREM1, COMMD4, NR2F2, FANCI, PUDP, BATF3, ARIH1, CYP2W1, RUFY3, STRADA, PTPRS, NAT9, OAS3, LGALS3BP, ARHGEF10, UBAP2, CTNND2,
AFF2, CRYBG3, IL18R1, CRLF2, DRAM1, PRKD2, ATR, MPI, HMHB1, KIF3A, CDC42EP4, ALDH1A2, FAM174B, IRGQ, PALMD, NSMCE4A, PPCDC, DSC2, SRGAP3, PLCE1, DNPEP, AVPI1, NAA10, LSM7, REEP4,
PTGER4, WNT8B, USP8, LETM1, NDRG4, TXNRD2, SLC18A1, TRAIP, TMPRSS5, PDIA5, TP53TG5, SGSH, MRPS11, PTCD1, TACC2, ZNF446, GARRE1, EPB41L3, SOBP, SLC24A3, EBF2, IZUMO4, THTPA, P2RY6, PIGZ,
NDE1, CRYBG1, GALNT6, TMEM94, UPK3A, CNOT2, MTUS1, DDC, UBE2D2, GALNT2, PNLIPRP2, POLA1, PCDH1, TRIOBP, NPR1, CROCC, CCKBR, DSPP, NECTIN1, SYT11, CHRNA5, SLC26A2, MAG, BIRC7, BRCA2,
APOBEC3F, CMAHP, CLN6, RTEL1, MAP1LC3C, TULP3, RBPMS, PLA2G1B, SPON2, MAPK8IP1, CELA2B, KAT6B, PTCH1, TLN2, CCDC85C, GHSR, TNFRSF10C, SEC31B, DNAAF8, UBTD1, PICK1, AMDHD2, BMP2K, TXK, TIAM2,
R3HCC1, GALC, NRG2, DUSP22, ADAMTS5, CIAPIN1, ANKLE2, ARMH3, GAS7, INTS11, MKNK2, FBRS, CD80, SLC75A1, ENDOG, OR10H1, ASRGL1, MAN2A2, OSGIN2, NOL8, CHRNA1, SNUPN, RBM19, PWP1, SERPINB4,
MCMBP, KCNK12, ESPN, AP5S1, PLEKHA5, NOP14-AS1, YJU2, UTRN, PAQR6, TRMO, PPP2R2D, TELO2, TLX2, NUDT9, FDXR, BHLHE41, CHMP6, PSMC5, KCNA10, ACADS, CUEDC2, TTC22, MAMLD1, CEP162, PIN1,
HNF4A, HPSE2, P2RX4, FBXW4P1, FOXJ3, EXD3, OAS1, SCRIB, ZFHX2, DNAJB2, RAB15, ZNF770, SPR, CTRL, DAPK1, ADORA1, FAM50A, RPP38, SHLD2, IL21R, RASGRP1, NYX, LEP, ATXN2

Gene set: BRD-K63364685
